# CPC002 HA1E 6H-kirromycin-10.0

Organism: Homo sapiens
Source: Enrichr library LINCS L1000 Chem Pert
Set type: genes differentially expressed after treatment with a drug or compound
Resource: https://clue.io/

Up-regulated or higher (57):
- COPZ2 (coat protein complex I subunit zeta 2)
- IGSF3 (immunoglobulin superfamily member 3)
- ARFGAP1 (ARF GTPase activating protein 1)
- FZD2 (frizzled class receptor 2)
- IGF2BP2 (insulin like growth factor 2 mRNA binding protein 2)
- HNF4A (hepatocyte nuclear factor 4 alpha)
- HTR5A (5-hydroxytryptamine receptor 5A)
- LTBP4 (latent transforming growth factor beta binding protein 4)
- ALDH4A1 (aldehyde dehydrogenase 4 family member A1)
- PPP2R5A (protein phosphatase 2 regulatory subunit B'alpha)
- FOSL1 (FOS like 1, AP-1 transcription factor subunit)
- GLRX (glutaredoxin)
- PKP3 (plakophilin 3)
- CACNA1C (calcium voltage-gated channel subunit alpha1 C)
- KDM4A (lysine demethylase 4A)
- ACKR4 (atypical chemokine receptor 4)
- H2BC5 (H2B clustered histone 5)
- EHD2 (EH domain containing 2)
- GUF1 (GTP binding elongation factor GUF1)
- ARHGAP35 (Rho GTPase activating protein 35)
- FERMT2 (FERM domain containing kindlin 2)
- CRB1 (crumbs cell polarity complex component 1)
- BAIAP3 (BAI1 associated protein 3)
- S100A13 (S100 calcium binding protein A13)
- TAF7L (TATA-box binding protein associated factor 7 like)
- APAF1 (apoptotic peptidase activating factor 1)
- ABI2 (abl interactor 2)
- CDC42 (cell division cycle 42)
- EID1 (EP300 interacting inhibitor of differentiation 1)
- NRG1 (neuregulin 1)
- IMPG1 (interphotoreceptor matrix proteoglycan 1)
- FAM149A (family with sequence similarity 149 member A)
- CYP2E1 (cytochrome P450 family 2 subfamily E member 1)
- HTR2C (5-hydroxytryptamine receptor 2C)
- KRT31 (keratin 31)
- CCR3 (C-C motif chemokine receptor 3)
- COCH (cochlin)
- MAOB (monoamine oxidase B)
- KCNF1 (potassium voltage-gated channel modifier subfamily F member 1)
- AKAP13 (A-kinase anchoring protein 13)
- ACSF2 (acyl-CoA synthetase family member 2)
- NPEPL1 (aminopeptidase like 1)
- IGKC (immunoglobulin kappa constant)
- PPIA (peptidylprolyl isomerase A)
- HTR3A (5-hydroxytryptamine receptor 3A)
- APEH (acylaminoacyl-peptide hydrolase)
- ALMS1 (ALMS1 centrosome and basal body associated protein)
- CENPN (centromere protein N)
- OSBPL7 (oxysterol binding protein like 7)
- PATJ (PATJ crumbs cell polarity complex component)
- KDM5B (lysine demethylase 5B)
- HMOX1 (heme oxygenase 1)
- INO80B (INO80 complex subunit B)
- PPP2R5E (protein phosphatase 2 regulatory subunit B'epsilon)
- KCNJ12 (potassium inwardly rectifying channel subfamily J member 12)
- ASMT (acetylserotonin O-methyltransferase)
- BAG3 (BAG cochaperone 3)

Down-regulated or lower (44):
- IL6 (interleukin 6)
- CRYBB1 (crystallin beta B1)
- APOOL (apolipoprotein O like)
- CSF2RA (colony stimulating factor 2 receptor subunit alpha)
- SASH3 (SAM and SH3 domain containing 3)
- REX1BD (required for excision 1-B domain containing)
- HLA-DMA (major histocompatibility complex, class II, DM alpha)
- ATXN2L (ataxin 2 like)
- ADAR (adenosine deaminase RNA specific)
- DTNA (dystrobrevin alpha)
- CLEC1B (C-type lectin domain family 1 member B)
- DOCK6 (dedicator of cytokinesis 6)
- H2BC4 (H2B clustered histone 4)
- RALGDS (ral guanine nucleotide dissociation stimulator)
- ACSBG1 (acyl-CoA synthetase bubblegum family member 1)
- ARHGAP25 (Rho GTPase activating protein 25)
- NUDT2 (nudix hydrolase 2)
- CTNNAL1 (catenin alpha like 1)
- ASF1B (anti-silencing function 1B histone chaperone)
- B4GALT7 (beta-1,4-galactosyltransferase 7)
- ATF7IP (activating transcription factor 7 interacting protein)
- ABCF3 (ATP binding cassette subfamily F member 3)
- SLC19A4P (solute carrier family 19 member 4, pseudogene)
- ALDH9A1 (aldehyde dehydrogenase 9 family member A1)
- COPS8 (COP9 signalosome subunit 8)
- ST3GAL5 (ST3 beta-galactoside alpha-2,3-sialyltransferase 5)
- CASP2 (caspase 2)
- CHAT (choline O-acetyltransferase)
- OR10J1 (olfactory receptor family 10 subfamily J member 1)
- ALDOA (aldolase, fructose-bisphosphate A)
- ACYP2 (acylphosphatase 2)
- ACOX1 (acyl-CoA oxidase 1)
- NR4A3 (nuclear receptor subfamily 4 group A member 3)
- PSMD4 (proteasome 26S subunit ubiquitin receptor, non-ATPase 4)
- CORIN (corin, serine peptidase)
- ADRB3 (adrenoceptor beta 3)
- CDT1 (chromatin licensing and DNA replication factor 1)
- BMP3 (bone morphogenetic protein 3)
- AP1M2 (adaptor related protein complex 1 subunit mu 2)
- EIF2S2 (eukaryotic translation initiation factor 2 subunit beta)
- BEX4 (brain expressed X-linked 4)
- HADH (hydroxyacyl-CoA dehydrogenase)
- PSME3IP1 (proteasome activator subunit 3 interacting protein 1)
- APOE (apolipoprotein E)
